Organism: Homo sapiens
Source: Enrichr library L1000 Kinase and GPCR Perturbations
Set type: genes differentially expressed after knockdown, knockout, mutation or overexpression of the named gene
Resource: https://clue.io/

Up-regulated or higher (300):
MYO16, RAB40A, AVPR1A, SCNN1B, CADM4, CST4, GARNL3, TUBGCP3, TMEM212, KEAP1, KDSR, TNR, MLC1, SPTLC3, PIGB, NAPG, KRTAP4-7, RNF40, KEL, SLC4A10, SNX24, TFE3, ZNF550, FGF17, GRIA1,
RBM26, SIGLEC8, INE1, DUX4L8, HMGXB3, PDCD11, RIGI, BCL2L10, RPL24, SLC25A32, PURG, CFAP74, MAPK8IP3, NOTCH1, EP400, TNNI3K, KCNC2, APCS, H2AC15, SLC25A4, TNK1, PLA2R1, AP3S2, ANP32CP, MUSK,
MTRR, PHF8, HCG4B, ZNF518A, CACNA1C, FFAR3, ZBTB25, PAK5, MAFK, DMWD, PAPPA2, ST8SIA2, IDH1, KRT37, DCAF4, RAP1GAP, MYH14, GPR45, OR2H2, LONRF3, CCDC9, APC, RPL15, CEP250, PARP11,
FMO4, C5AR2, MON2, KRTAP1-3, HOXA10, KLHL35, RGS6, ACAP2, INTS3, CYB5R4, AVPR2, NENF, EMSY, ADAM20, ZER1, MBTPS1, PLEKHG3, OR1D2, CDC14A, MAPK8IP2, ASIC1, PPARD, TACR1, ZBTB7B, AAGAB,
GABRG2, ENTPD7, SETX, HCRTR2, STIM1, KCNIP2, IGSF9B, SP3P, STXBP5L, CRX, NACA2, NCLN, TFDP3, SETD4, BNIP2, EFR3B, HNF4A, SLC22A13, VPS50, RAD52, RPAIN, RPL7, QTGAL, FGF23, URB1,
NRG2, POTEKP, KCNH1, MORC1, MRPL16, MGC12488, VPS53, MTMR8, SEMA7A, PIK3R4, C14orf93, OR7C1, MMP25, RRN3P1, RALB, PCDHGA11, DLG2, PRKG2, SCAND2P, DTNB, CEP164, PPP6R2, GBX1, CRHR2, DDX52,
GOLGA6A, GPATCH3, EDA, HMX1, B3GALT1, CDH18, MYO1B, LOC100131825, SSX3, CLCN1, GSDMD, PLD2, MASP2, DLG4, DHRS7, SLCO1A2, CNPY4, CADM3, ATPAF2, NECTIN3, VENTXP1, RHEB, N4BP2L2-IT2, SIRT2, LOC647070,
SIX5, RCN1, GFAP, PRAMEF11, SNTG2, PAX4, BHLHE40, ST8SIA5, PSG9, RPS19, CTH, PEX5L, PMCH, LOC100130741, AMH, MEAK7, FLJ21369, DAB1, ABITRAM, STXBP6, NELFA, IRS1, ESRRA, TMEM209, F8,
SLC35H1, KCNQ1DN, PTPRR, NACA4P, TBX6, PROC, DGCR8, TSPYL1, AZGP1, RREB1, BMP8B, ATG10, PDE6H, ALX3, ARVCF, ZNF335, ITGB1, PEX16, NPVF, FGF14, HRH4, OLIG2, FAM110D, PVT1, MAGEC1,
OGA, KISS1, PCDHGC3, GPR63, SLC4A5, KRT35, SCN2B, INSRR, IER3IP1, WRNIP1, KLK15, LCOR, MCF2L2, KCNAB3, RUNX2, PCDHA6, ATXN2L, MEF2D, CYSLTR1, CASS4, CYTH2, TM2D1, ATR, BTN2A2, SMNDC1,
SLC25A5, DCAKD, CNTNAP1, DRD3, DOHH, PLSCR2, PPIA, TAOK3, OSBPL7, MC2R, CLIP4, TUBA8, AGAP2, GRM7, CHRNE, SYT12, POU3F1, ARMH3, IL36R, LPA, RPL13, FLJ20712, ZNF500, CLDN11, CCDC57,
SMG6, CCDC82, DHX9, IL5RA, DFFB, CMA1, SPAM1, IBA57, CASR, MTNR1A, PLA2G6, SNCG, LRRTM2, MIP, VPS13B, ZFHX2, CACNA1G, APOOL, RB1CC1, LOC202181, JAK3, HR44, ATAD3A, ZNF639, DLX6

Down-regulated or lower (300):
GART, KIRREL1, LMTK2, RPUSD2, CUL3, GZMM, ILK, ARHGAP1, SLC66A1, CALM1, TERF2IP, MRPL12, MMP11, UGP2, STRN, CDC20, DCAF13, PRSS21, MYO19, POU3F4, IARS2, ZNF235, H2BC13, RARG, CFL1,
H2BC14, USP1, ZP2, KRT83, TBX2, COBLL1, PCDHA2, GDAP1L1, RPS24, RFC4, KIF15, SHCBP1, CRKL, CCL24, EIF1B, VPS28, GMEB2, PREX2, LRRC19, TMEM214, CCNE2, PSMD1, SFPQ, TENT5C, RNF17,
AIDA, TIMELESS, RASA2, RNH1, RHPN1-AS1, SMAD5-AS1, CNDP2, ZZEF1, EXOSC9, METTL3, EPHA5, MIA3, MTNAP1, AVPR1B, H4C13, MOB1A, HCN4, PSMB1, TMEM121, LRP5L, MYOZ3, CREB1, PTPRO, GUCA1B, BTBD7,
TCN2, TGS1, ZSCAN32, RANBP1, NR2F6, GNAI3, H2BC17, MTERF3, S100A13, TCF12, PHF20L1, RECQL4, H3C11, RTEL1, NCR3, DDX28, CSN3, PARP2, ABI2, MAK16, GP9, PCDHB11, SLC19A1, DLGAP2, NPRL2,
SLC25A30, APBB2, C2CD5, ZNF273, PRKACA, ANGEL2, IL1RAP, ZNF471, ASTE1, DOC2B, PHOX2B, SCNN1D, GDF11, CDKL5, DIO3, IL12RB1, PHEX, POLA1, AGFG1, KCNK13, ZNF408, TSSK1B, KLK10, NUP153, PTGER3,
SOCS1, PITPNB, PUM1, RPIA, HGH1, GLRA1, FAAP24, NSL1, ZNRD2, ZNF24, PIDD1, VENTX, UBE2L3, VANGL1, AIF1, ZMYM4, TMEM248, MAPK1, OR7E24, C3orf36, PPP1R12B, BRME1, RNASEH1, CMKLR1, CENPI,
NAALADL1, TMEM109, POU6F2, EML4, CNGA3, NIF3L1, ADAMTS12, HOMER2, GPR137, GPR68, SNRK, SRSF3, DNAJC22, CFAP46, CYB561, RBMY2FP, CSTPP1, SRSF1, CD24, ACR, CNOT4, BABAM2, KCNC4, ZNF221, SLC25A22,
DPEP2, MCMBP, ZNRF4, REEP4, TFIP11, OCM2, GPR50, DCLK2, TECTA, CDKN2C, CBX5, MIF, TRIM21, ZNF250, NFRKB, DMC1, EPS15, DDX23, KCNK7, SRP72, PACS1, SLC67A1-AS, KLRF1, SOX1, DDX50,
KIF2A, SETDB1, SUZ12, PHTF2, GPT, COG4, CSF3, JPT2, ELSPBP1, E2F1, GREB1L, ZNF117, CHRNA6, GNA14, CAST, MKRN7P, RPL3, BRSK2, RPS15, IKZF2, DEFB126, DUSP8, TLX2, PITPNM3, GSK3A,
FBXW10B, RNF185, OR2S2, ST8SIA4, GAS2L1, PTGDR2, PDZRN3, EHBP1L1, RPN1, SARS1, SHPK, TAS2R16, PDGFB, MTR, UMPS, ID2B, ECH1, GPD2, CARF, MRPS16, CCDC15, TMEM127, LOC100287590, CTPS1, FBXO41,
LDAH, GP6, RIF1, ATXN2, GNA11, LOC100093698, CCT8L2, LSM5, ALAS2, GFUS, KIAA0319, ZNF142, TTC27, GRIN2B, RGSL1, NRAP, ZNF614, ERP29, ZNF668, TRMT13, PAXIP1, YJU2B, ELF2, PARP1, RAD23B,
KLF8, SP110, DRAP1, PCDHGB5, BUB1, ADM2, ACTB, CYP20A1, PCDH8, SOX14, SPDEF, GUCA1A, HES2, GNPDA1, AUNIP, PRMT2, CDK4, BTG4, SZRD1, DENND2D, TFAP2C, AKAP5, DNMT3L, TNNI3, MAP3K3

Gene list: SGK1 knockdown 96h MCF7
